Set: CPC012 VCAP 6H-np-002491-10.0
Species: Homo sapiens
Database: Enrichr library LINCS L1000 Chem Pert
Set type: genes differentially expressed after treatment with a drug or compound
Resource: https://clue.io/

Up-regulated or higher (10):
- ABCC3 (ATP binding cassette subfamily C member 3)
- ADGRB3 (adhesion G protein-coupled receptor B3)
- BMP2K (BMP2 inducible kinase)
- TNFRSF4 (TNF receptor superfamily member 4)
- GTF2E2 (general transcription factor IIE subunit 2)
- ALDOA (aldolase, fructose-bisphosphate A)
- ALDH9A1 (aldehyde dehydrogenase 9 family member A1)
- CLEC1B (C-type lectin domain family 1 member B)
- NR2C2 (nuclear receptor subfamily 2 group C member 2)
- CCNL2 (cyclin L2)

Down-regulated or lower (28):
- ASPN (asporin)
- LDAH (lipid droplet associated hydrolase)
- ZP2 (zona pellucida glycoprotein 2)
- BZW1 (basic leucine zipper and W2 domains 1)
- CREB3L1 (cAMP responsive element binding protein 3 like 1)
- NPEPL1 (aminopeptidase like 1)
- C1orf35 (chromosome 1 open reading frame 35)
- PKLR (pyruvate kinase L/R)
- CPN2 (carboxypeptidase N subunit 2)
- RREB1 (ras responsive element binding protein 1)
- RPA1 (replication protein A1)
- CCHCR1 (coiled-coil alpha-helical rod protein 1)
- EPHA3 (EPH receptor A3)
- CLCNKB (chloride voltage-gated channel Kb)
- SHTN1 (shootin 1)
- PRKCI (protein kinase C iota)
- ZRSR2 (zinc finger CCCH-type, RNA binding motif and serine/arginine rich 2)
- REEP4 (receptor accessory protein 4)
- ATOSB (atos homolog B)
- LDLRAP1 (low density lipoprotein receptor adaptor protein 1)
- SRCAP (Snf2 related CREBBP activator protein)
- ATG9A (autophagy related 9A)
- HOXB8 (homeobox B8)
- TBC1D9 (TBC1 domain family member 9)
- KCNJ12 (potassium inwardly rectifying channel subfamily J member 12)
- RB1 (RB transcriptional corepressor 1)
- XK (X-linked Kx blood group antigen, Kell and VPS13A binding protein)
- DDX31 (DEAD-box helicase 31)
